Gene set: CPC006 A375 6H-dl-pdmp-64.0
Species: Homo sapiens
Database: Enrichr library LINCS L1000 Chem Pert
Set type: genes differentially expressed after treatment with a drug or compound
Resource: https://clue.io/

Up-regulated or higher (22):
ADH5 ARID4B BATF C5 CACYBP CBFA2T2 CBLL1 CCDC144A CCL25 CDC20 CEP72 DNMT3L DSG2 DYNC2LI1 HSD17B11 IGF1R JUN NOTCH1 PLS1 PRKAG2 PTPN21 UBE2C

Down-regulated or lower (11):
- ARHGAP25 (Rho GTPase activating protein 25)
- ASF1A (anti-silencing function 1A histone chaperone)
- ATP8B4 (ATPase phospholipid transporting 8B4 (putative))
- BCLAF1 (BCL2 associated transcription factor 1)
- BNC2 (basonuclin zinc finger protein 2)
- CHRNA4 (cholinergic receptor nicotinic alpha 4 subunit)
- COX7C (cytochrome c oxidase subunit 7C)
- CRB1 (crumbs cell polarity complex component 1)
- DYNLL1 (dynein light chain LC8-type 1)
- LPGAT1 (lysophosphatidylglycerol acyltransferase 1)
- RAC2 (Rac family small GTPase 2)
